Gene list: BRD-K90759274
Species: Homo sapiens
Database: Harmonizome dataset LINCS L1000 CMAP Chemical Perturbation Consensus Signatures
Set type: small molecule perturbation
Association: gene-small molecule associations by differential expression of gene following small molecule perturbation
Measurement: gene expression by L1000 assay

Increased expression (166):
GFOD1, SUCLG1, ACTN3, GPN3, PPFIA3, IL1RAP, TYROBP, CNNM4, LCP1, REG1B, SAP30L, ISG15, SLC31A1, SKP2, SNAP29, COX7A2L, TRIM37, PDPN, EXO1, SEPTIN6, PDLIM3, ACTN2, SULT4A1, MAPKBP1, ACTA1,
ACHE, POLR1D, RBFOX1, TEX14, IFI6, ATP5MJ, MYH8, GLRX2, GABARAPL2, SLC5A1, CTSV, CKS2, PLS3, SS18L1, PDPK1, PRIM2, SLC25A3, FAM162A, EMP2, RASL11B, HAND2, MYBPC2, NTAN1, SGCB, MAP2K3,
CDC25C, AP3S1, ITM2A, UBB, COX5B, COX6A1, FAM8A1, SRRD, CMC2, CHEK2, SHROOM2, AKR7A2, UBR7, RNF103, MDH1, TPMT, RETN, HCFC2, COX4I1, SPINK2, SETD3, CLN5, SNX10, KPNA2, TRAPPC4,
RFC5, CHCHD7, BNIP3, MOAP1, APOC2, HBEGF, JPT1, FER, POLG2, RNF34, LGALS3, NOL3, SPIB, IFT25, NPRL2, FNTA, FXYD7, ELOC, ADSL, FXYD1, AGO3, MYL11, PIGH, CHPT1, PSMA6,
FCER1G, CDH15, PCDH1, CCDC15, CTSW, KLK1, PIPOX, TMCO1, NLGN4X, MAP3K13, NDUFB1, FOLR3, SMIM7, ZBTB11, TMEM158, ABCB9, POLB, GPR153, CDKN1C, DNAH17, HOXB13, MPC1, MTERF1, DSCC1, MYL3,
SMPDL3A, SLC25A17, SCN2B, RUNDC3B, CHKA, FGF13, RANBP6, IL1RAPL1, GNAT1, GOT1, MTERF3, MAFK, NHS, ERVMER34-1, CCNE2, TSNAX, TNNC2, MOSPD1, ARMC8, PREPL, NOVA2, EML1, ASNSD1, CKM, RNF144A,
PPY, FBXO3, OCRL, MAPK8IP2, IFT27, TOR1B, KLHL7, SEPTIN10, DUSP26, WFS1, SORT1, DES, TUBA4A, KCNMA1, APOBEC2, GUK1

Decreased expression (241):
RBM6, MAN2C1, ABCF1, CTCF, RGL2, PLXNB1, DENND4B, ADH7, WDR6, SLC9A8, CLASRP, SRRM2, PHC1, CLK2, STX4, BRD7, CDC42SE1, SCAF8, KAT5, AP1G2, METTL25B, LUC7L, ALDH3A1, SPRR3, FHIP2B,
KHNYN, PMF1, NOP53, NF1, MTHFSD, NFX1, CCNO, LTBP2, EPHA1, S100A2, RUFY1, MED12, NUCKS1, SON, RPL10, CCDC170, ERMAP, ATXN8OS, SETDB1, RNPEP, HCFC1, SCMH1, CBX5, ACKR4, BMP4,
FUT2, CYREN, HNRNPDL, INPPL1, C1orf56, MID2, RBM5, SLC4A2, STAT6, OSGIN2, PTPN7, NUCB2, SMAGP, PIGO, EWSR1, SETD4, PHF10, DNAAF1, TCF25, HDAC9, MYC, PPEF2, CUL1, ACIN1, SERPINB3,
TLK1, ADAMTSL4, LRRC41, ACADVL, CIZ1, SSRP1, DHX38, GTF2H4, OPHN1, TCF3, PLEKHS1, TCTN2, THOC6, TRIP6, PLEKHA6, C14orf93, L3MBTL1, PATZ1, KRT7, CUL4A, PILRB, STATH, NCBP3, SCAF11, RAB27A,
EYA2, ANP32B, PPP1R13L, POU2AF1, SMG9, SGSM2, ARAF, ZNF208, POU6F1, MYBBP1A, NFKB1, PTPN6, LAMA5, SLC24A1, DHX30, GALNT7, IL19, FLII, DLG5, CPSF7, KATNIP, UNKL, ORAI3, BAZ1B, JADE2,
HUWE1, ARHGAP1, TP63, SUPT20H, HNRNPU, ZNF239, MYO10, SIRAL2, RCC1L, SEL1L3, SETD1B, PAK4, U2SURP, INF2, MUS81, NEAT1, ECPAS, GABBR2, DDR1, TMCO6, WDR13, WDR18, CSTB, HOXB5, ZNF33B,
TCERG1, CFAP74, TAS2R14, PEA15, GATAD1, ZKSCAN7, KMT2A, FBL, HIPK2, EMSY, CDK20, DNAJC13, SEMA7A, KHDRBS1, VPS50, UCP2, CCKAR, PLCB2, MKS1, YJU2, B4GALNT1, DNMT1, SUGP2, MLST8, UFC1,
CCNL2, TP53, BHLHE40, GNB3, GSDME, PTBP1, COG4, ALOX15, STRA6, CYP2B6, ME3, HDGF, IL15RA, VPS35L, GABBR1, OR52A1, CCNI, MECOM, CAPN2, TIMELESS, CTC1, JMJD7, ARID5B, APOBEC3C, FCAR,
TDRD12, SNORA21, CCDC22, TSPAN1, WFDC2, KBTBD4, FHL2, SEC63, SCD5, PSG5, KRT8, MUC1, FXYD5, HMGA1, LAX1, PIAS3, PTGIR, RASGRP1, FLOT1, LRFN3, ADNP, SLC25A6, NEIL1, SRSF4, PAX8,
CLEC4E, LIG3, TRAF3IP2, NSMAF, FMNL1, FUZ, TULP4, PBX2P1, MDC1, ST8SIA4, ADAM28, PIDD1, CHD3, MZF1, PRKDC, TNR
